Organism: Homo sapiens
Source: Enrichr library Sciplex Drug Perturbation Signatures 2025
Set type: genes differentially expressed after treatment with a drug or compound
Resource: https://jaspar.elixir.no/

Up-regulated or higher (500):
EPC1, ARFGEF1, ALCAM, MTCH2, TUT7, ZFP64, NEK9, SYMPK, ARID2, PPP1R12B, RUSC2, IQGAP2, IRF2BP2, EVL, TXNRD1, TMEM65, ACAD10, IL13RA1, USP36, BCAS3, ATXN7, FAM13B, PLPP3, PDE4B, MACROD2,
AMBRA1, ERN1, TEX9, ABHD3, DENND5B, CREM, EHBP1, CA12, MYADM, UBE2Z, SPATA6L, UBXN4, P3H2, NIPSNAP2, MRTFB, C5, FBXW7, TRIO, CATSPERB, NHS, DUSP5, ELL2, AGFG1, TGM2, DNAJC3,
CLMN, PRKCSH, ARMH1, NRG1, LINGO2, GLG1, MTCL1, TRAPPC12, SOS2, TOM1L2, SLC23A1, RNF145, RGS17, WWP1, PRSS23, MAP4K4, PPP4R3A, ZSWIM7, EPS8, PIBF1, SLC7A11, TMED10, CCNL1, ROCK2, DIP2B,
RACK1, SEMA3C, PER2, RAB2A, GTF3C2, WDR72, RPS6KA3, KIFC3, TMEM263, GFPT1, PCMTD1, NR1D2, BMERB1, XYLT2, PTPRM, PLEKHG2, SNRNP200, UTY, ZNF609, STOM, RBM6, PAN3, VPS51, SOX4, GALNT15,
TPM4, HMGCS1, RHPN2, MDM2, XIAP, SCRN1, SPAG9, NSRP1, NEDD4, B4GALT1, GOLPH3L, PLS3, SLC38A1, AKAP13, FAM107B, UNC13B, SFXN5, FBXL20, ABLIM1, CTTN, SPPL3, GMDS, EEF2, LGR4, PHYKPL,
TCF25, MYO9A, PCNX2, RDH10, CNKSR3, CIRSR, DHX32, TBC1D8, MUC5AC, ADPGK, THSD4, RPS6KB1, HECTD4, RUFY2, RRBP1, RALGAPA1, GRB2, TTC3, SYT17, PDXDC1, NR4A2, FCHSD2, CEACAM1, ITGB1, ZMYM2,
ARL5B, NCOA2, TANGO6, CSTPP1, SLC9A2, GMNN, NBEA, FCGBP, ARHGAP5, AHI1, ZFAND6, TTC6, ARMC9, LRRK1, BHLHE40, LPGAT1, BNIP3L, ELOF1, UBN2, AHCYL2, AXL, SLC35F3, TGFBR2, PDLIM5, PAPPA,
CSNK1G3, DOCK4, SMAD2, CP, SHLD1, MAML3, SLC25A21, USP3, RBM23, STAU2, PDSS2, SKIL, GOLPH3, FGA, NAV1, ANTXR1, MITF, PDE4D, MEGF9, SDCCAG8, FGG, RNF170, TPM1, RFX2, SFTPA2,
RPS2, RPS4X, NANS, DSTN, COL4A5, CNST, MED13, TACC1, CSGALNACT1, MEF2A, HM13, RPS16, LGALS12, PTEN, WDR26, CUX1, ZFYVE9, KYNU, LMCD1, ARHGAP32, ECE1, GAREM1, SEPTIN10, TSPAN14, ERC2,
APPBP2, CSNK1A1, PATJ, TCP11L1, HMG20A, SEC23A, FILIP1, PHF3, SLC35D2, RASA2, MAP2K6, PIN4, TMOD3, TP63, ARHGAP18, GLIS3, BCAS1, SPG11, DAG1, ZFP36L2, EZR, SUSD1, AGR2, FOXK1, MLKL,
RARRES1, PTPRK, ARHGEF3, CYSTM1, MAPK1IP1L, ITFG1, PLEKHA5, CNTNAP3, TOGARAM1, AKT3, PLAUR, IFT81, ZFHX3, RPRD2, PALLD, NIPBL, EBF1, KIAA0319, GRAMD1A, PAIP2, LRMDA, NR4A1, NCKAP5, CPLANE1, HAVCR1,
MUC5B, CHGB, MAPK6, SLC22A3, CPNE4, NR4A3, DNAJC1, TFPI, NFE2L2, PTGR1, MICU1, RNF19A, UNC5D, BRWD3, VPS54, NOSTRIN, FNDC3A, ITPR2, PHF21A, TMC5, PTPN12, PON2, RORA, HIBADH, UTRN,
TMEM117, FGB, DIAPH1, USP32, FBXO46, TMEM156, TIPARP, ARIH1, IL18, FAM114A1, TC2N, USP53, ARF4, BAG1, FAM53C, DNAAF9, DENND4A, VPS29, RBMS2, ANK3, ZNF280D, DSPP, SCFD1, FOXO1, MRC2,
ZNF331, KDM4C, OGDH, CACNA2D1, NT5C2, LRBA, GPCPD1, UBE2B, VAPB, MLPH, ITGAV, KPNA3, CYP24A1, GOSR1, KIAA1671, CPEB4, LAMTOR1, ATOSA, DRC8, SRC, RICTOR, DOCK1, BPTF, ST6GAL2, SMIM14,
ZNF644, ETNK1, ATXN10, BMPR1B, MUC13, PDE8A, AP1G1, NEDD9, TNFSF15, SETX, CHEK2, TSC22D2, DIP2C, THOC2, FAM177A1, MTUS1, AKAP12, PAPSS2, WSB1, TANC2, CAPN2, EML4, CBFA2T2, RHOT1, HIP1,
ZNF638, CTSL, GRAMD1B, PCED1B, ANAPC5, COL5A2, TMEM164, CNTNAP3B, WDR33, KANSL3, NRP1, MYO1D, BBX, RAB27B, BCAR3, TBL1XR1, DCP1A, MAGI2, SYT1, PDE1C, PDGFD, SLC35D4, ANKRD28, ZCCHC7, PHF14,
FOSL1, RPS11, ANKAR, FOS, OSBPL5, BCAP29, FAM135A, GNB5, NFAT5, JUP, SMURF1, ARHGAP42, STK38, ZYG11B, CAMKMT, IGF1R, MAST4, TRA2A, COP1, APBB2, PDIA4, RAB1A, VSIG10, TM4SF1, LOC102724023,
SPTLC2, EIF4G3, WDFY3, GOLM2, ARSD, NUP88, MINDY2, SPRED2, MTHFD1L, TTC28, RAPH1, SYAP1, MDFIC, CD55, ATP8B1, GPRC5A, NECTIN2, FBXO16, ARHGEF28, HERC1, LDLR, PPP6R2, GOLGB1, GPBP1, GPATCH8,
ZFYVE16, TMEM44, UGCG, OPTN, SMOC1, ZBTB4, TRMT2B, NDEL1, PSD3, RPL23, UBASH3B, FAR1, RPL13A, ATP5MC2, RHOBTB1, CACNA1D, LLGL2, FER, SNAP25, SEC31A, PARN, ESYT2, KLF5, SUMF1, TTC19,
PAQR5, PRKAA1, FN1, ZBTB20, SLC38A2, ETS2, MARCHF6, TNFRSF21, SH3PXD2A, IKBIP, PPP2R2A, INTS4, XPR1, PHLDB2, SLC22A23, PTGES2, THSD7A, SERINC5, HOXB3, TMEM165, CDC42SE2, PTGS2, NLK, BASP1, STK39

Down-regulated or lower (500):
IARS1, POLR2L, SLC20A2, PSMB3, SRPK2, TKT, USP47, FTH1, PTP4A1, BRD4, UBE2M, OSBPL10, TGFB1, SNX27, CCDC14, GIGYF2, NEMF, BIRC5, BSG, NOL11, MRE11, KIF1B, AFF4, HACD3, HMGA1,
BRCA1, EIF4G1, PUS7, ACACA, RAB33B, PSME4, PHGDH, KIF11, GDI2, ANP32B, ZFR, DDX46, UBA2, LRP10, MYO1E, ATM, SCMH1, AP3D1, ENO1, ASPM, BLM, ASH1L, ABHD12, PLOD3, PPFIBP1,
SUPT16H, KMT2A, MTFR1, SPIDR, JMJD1C, RNGTT, FAM120A, KRT8, RPLP1, MCM4, TPR, DNAJC13, ZBTB38, S100A6, TMBIM6, HSPBP1, DNAJB14, LRRFIP1, ANXA1, RBPMS, GSK3B, POLE2, TBC1D14, CENPF, ZZEF1,
SLC38A10, DIAPH3, RAD51B, KRT7, HSP90B1, MLEC, PDE3A, ALDH3A1, SPTBN1, HNRNPUL1, NPTN, MTOR, MAP3K1, MRTFA, RPL27, TNKS, AKR1C2, PKM, AGPAT5, TM7SF3, PUM3, GLRX3, IMMP2L, MUSK, EPB41L1,
GSTCD, ATAD5, SMC4, AK1, SCAF4, NR3C1, PPM1G, NRCAM, EFNA5, HSP90AA1, GABRB3, ANKRD11, WWC1, ATRX, S100A4, EXOC4, ECT2, ATP5F1B, PRDX1, NDUFAF6, ADCY9, CCNY, ECPAS, PDIA6, MYO19,
INVS, CLPTM1, FTL, DTNB, STAG2, TFAP2A, PYGB, MTCL2, RPL37A, RAB10, MCM8, GCNT2, KIF5B, GGNBP2, IQGAP1, PLD5, DNA2, ZFP36L1, MCM10, SCLT1, PPP1R21, RNF213, RTN3, MAP2K2, FANCA,
VPS72, CTCF, HSPD1, MPHOSPH9, CHST11, ADGRA3, PBX1, GPX2, TRIM28, NRIP1, WDHD1, SLTM, NLN, YBX1, RASSF3, TPI1, NOTCH3, ABCC2, PTRH2, SANBR, PTPRJ, CEP128, PRPF40B, MAP7, CELSR1,
TGOLN2, DTNBP1, AP3B1, UBE2N, EPB41, XPO1, TBC1D20, MACROD1, CENPK, PTPN2, CMIP, TK1, AKR1C1, NFIA, ECI1, TMCC1, CNTN1, GPC1, RBM47, ANP32A, EMP3, KDM3B, NQO1, CCT4, DST,
CLASP1, SNRPB, PWP1, SARS2, PRDX5, CENPI, PREPL, TET3, NSD1, CD44, FANCI, CSNK2A2, HNRNPA2B1, GCLM, GOLGA8B, KRT18, CLIP1, CTSD, TGFBR3, MPDU1, GSTP1, PSMD1, CANX, SERPINE1, TALDO1,
SNX14, RPN2, NME1, ANAPC7, OSBP, UBE2G1, WDR62, UBAP2, KIF23, SSR2, SEM1, MYOF, NUCKS1, RPL10A, SSH2, TCF7L2, PARD3B, UBAC2, DTL, NCAPG2, ATRN, EIF3B, FHIT, UBR5, ARHGAP21,
TNPO1, PACSIN2, RPS17, ASPH, TAOK1, DDB2, SRRM1, TRPM7, BCLAF1, THRAP3, LRRC58, CYRIB, COX8A, AK8, MAD1L1, PKP4, MPG, MPRIP, KIF18B, FRAS1, SUZ12, PMS1, PHACTR4, AFF1, CPEB2,
CST3, DYNC1H1, ALDH1A1, CUEDC1, NPRL3, SLC39A11, KRT81, PALS1, PRR11, SAE1, C2CD2, KANK1, YME1L1, ZC3HAV1, P3H4, SLC3A2, NDUFS1, FOXK2, ATP1B1, DCBLD2, SUPT3H, CEP170, MSI2, SMAD3, NRDC,
ZNF438, TMSB10, SIPA1L3, WWTR1, TNS3, PARG, DDX56, MAP3K20, STK24, PLOD1, CYP4F3, RBM39, SCD, RSRC1, HELLS, HDAC8, BCR, LDHA, FUS, CEBPZOS, HKDC1, ASCC3, SAFB2, C1QBP, METTL15,
SRRM2, CCNK, ARL6IP6, RPL18, PHB1, PCM1, PSMB7, NSD2, POU2F1, RTTN, MKI67, RBMX, MGST1, LARP1, CENPP, PRKDC, TIMM50, COMMD1, ACTN4, RAPGEF1, EIF5AL1, VDAC2, RBL1, GALNT1, ARHGAP29,
EPB41L2, TUBB, PRKCA, ARL4C, RPS19, FLNB, PLEKHA7, KTN1, APRT, CDCA2, AFG2A, LDHB, CALR, MELK, NEIL3, LAMA5, LCLAT1, SLC25A2, FANCC, BLMH, EMC8, AREG, SF1, NCOR2, HNRNPR,
OTUB1, AKR1B10, TRRAP, LAPTM4B, WAC, ABCC3, POGZ, TTC7A, FAM219A, BLVRB, RAD18, RPL30, RARS1, ANKS3, ICE2, FDPS, SMIM44, CBX5, EEA1, TOP2A, MED27, PIK3CB, RTN4, PA2G4, TPX2,
UBE2L3, GNPDA1, FARS2, SMAD6, PROC, FBXL7, NUP210, CDK6, BRMS1L, SIK3, CCSER2, AKR1C3, LRRFIP2, STK32B, UGDH, LAMC1, MBD4, PDZD8, SLC7A5, FADS2, ABTB3, CD151, PRPF40A, AIMP2, PHACTR2,
TNFRSF1A, MAGI3, RPS6, FAM168A, ANAPC11, DPP8, RNF4, WNK1, MLLT3, S100A10, AAGAB, RBBP8, WWOX, VEZT, EPHX1, ASAP1, SUMO2, ADGRE5, CD81, PPIB, GATAD2A, BZW2, PLEKHH2, CLTC, CHD8,
TXLNG, ITGA2, CCDC138, PTPN11, PLPP1, EIF3I, PDS5A, RPS14, KANSL1, LIN52, MAP1B, KIF4A, NCOR1, ARID1B, ANKIB1, FGFR1, TTF2, EIF4G2, RPL19, RRM2, CENPE, ERP29, CSE1L, KIF14, THADA,
DOCK5, GAPDH, ADAM17, AHNAK2, P4HB, ARHGAP11B, CKAP5, EPRS1, SEPTIN9, DGKD, ATP2B1, PCDHB16, ETV6, DOCK10, UBL4A, MICAL3, DHDDS, PIR, GPR39, ATP2A2, HSPH1, WDFY1, FLNA, E2F3, RPL6

Gene list: A549 BMS-911543 10NM 72H
